# CPC001 VCAP 6H-foliosidine-10.0

Organism: Homo sapiens
Source: Enrichr library LINCS L1000 Chem Pert
Set type: genes differentially expressed after treatment with a drug or compound
Resource: https://clue.io/

Up-regulated or higher (29):
ADRA1A, AK2, ATP2B1, CAPRIN1, CDH17, DTX2, EPB41L1, FAM234B, HAVCR1, HTR2C, IDUA, IL16, INVS, ITGA5, LOC100499177, LOC145678, MAP2K2, MBNL1, MEIS3P1, MLNR, MTMR7, NBR1, NCR3, NOX4, NPY,
PARM1, PATJ, RNF34, SPICE1

Down-regulated or lower (39):
DHRS2, TSPAN6, APOC4, CTNNA1, DENND3, SIKE1, ABCC3, EDA2R, BCAT1, RGS5, SLC3A2, FXYD5, RPL18, ACO2, PLXNA1, CDK1, CYP3A43, NOP14-AS1, H3C8, SLC22A1, DDX3X, CDC45, ASGR2, BRCA2, CRB1,
HCG4, ATAT1, DLK2, CCL5, CD84, CCHCR1, APOA1, CCDC40, ABCF3, CIAO3, SOX11, RFPL2, AKR1C1, TMCO1
